TNFA-BT20
Homo sapiens, Enrichr library LINCS L1000 Ligand Perturbations

Set type: genes differentially expressed after treatment with a ligand
Resource: https://clue.io/

Up-regulated or higher (152):
IL1B, PI3, NFKB2, CEBPD, VCAM1, TAP1, SLC39A14, SPARC, JUN, PALLD, CXCL8, IRF1, MAGEA3, IER3, CD44, TPST1, CLIC4, NFE2L3, SOD2, RND1, PTX3, PHLDA1, CLDND1, IL6, PLAUR,
DUSP6, DLK1, LYN, ATP1B1, ICAM1, TNFRSF9, IER2, PRDX2, CSF1, RCAN1, TNFAIP2, IGF2BP3, EGFR, TNIP1, IL2RG, RELB, SLC5A6, ALCAM, CD9, IL1A, CXCL2, TMEM158, BMAL2, TRAF1, EGR2,
NAV3, TNFRSF10B, AREG, ISG20, PLAU, PHLDA2, LIPG, GADD45A, LTB, ADM, TNFSF10, EFNA1, HBEGF, TNFRSF11B, UGCG, FEZ1, CXCL3, GCH1, LAMB3, SELE, LAMC2, MAGEA6, TRIB1, TUBB2A, FOSL1,
GBP1, IKBKE, RHOB, ZFP36, TICAM1, NAMPT, LAMP3, RNF19B, CASP7, GEM, CDKN1A, TNFAIP8, INHBA, KRT6B, EHD1, CD83, SOCS1, SPRY2, CXCL10, DUSP5, RIPK2, NFKBIA, EGR3, SMC1A, BCL2A1,
MMP12, CCL5, SPRY4, CXCL11, BIRC3, CX3CL1, ETS1, CCN1, AKT3, ATF3, KLF6, TNFAIP3, BCL3, TJP2, JUNB, TNF, CCL20, CD47, MAFF, TCIM, SYT1, NFKBIE, TNFAIP6, IL32, CYP27B1,
EGR1, CCL2, NFKB1, CXCL1, S100A12, THBS1, TMEM176B, DRAM1, MMP9, NFKBIB, ZC3H12A, FNDC3B, DUSP2, TRAC, SINHCAF, SMURF1, MYC, LIF, GSAP, BMP2, CCL4, FN1, SAT1, SLC2A6, RFTN1,
CXCL13, CD55

Down-regulated or lower (167):
PER3, TECR, DHRS9, SELENOP, SH3BP5, TSC22D3, UCP2, NPY, RNASE6, KRT5, MECOM, GNG11, REEP1, ANOS1, CRISP3, FRZB, PRKAR2B, CD93, CTDSPL, SPAG16, PIK3C2B, VWF, ALDH3A1, ACTR2, HOXB2,
MXRA5, ZNF652, NYNRIN, GPD1L, RET, CFD, SLC4A4, CLU, ZBTB16, SYBU, CXADR, LAMB1, KDM5D, KRT4, ALOX5, TSPYL5, FGFR1, ZMIZ1, ALDH3B1, PLAAT4, DMBT1, C14orf132, H1-0, PRKCD, NR2F2,
WFS1, LSM5, PBX1, TM4SF4, SESN1, ATP1A2, AKR1C3, CRIP1, CAP2, CLIC5, SUCLG2, TSPAN13, MLPH, SSPN, TRPS1, NPY1R, KRT19, LXN, MSRB2, FNBP1L, DPT, AGR2, CDKN2C, ADGRG2, LY6E,
TRIP6, TOB1, PSCA, CEBPA, RARRES1, BMI1, SPON1, EIF5A, PEX3, MRFAP1L1, GNAL, SALL2, PHYH, AQP3, RXRA, PEX11A, HSPA1A, CA12, LMO2, TXNIP, EHF, SPDEF, TCN1, PPM1H, VAT1,
FAM107A, PPP1R3C, SCGB2A1, MINDY1, CXCL12, IFRD2, PIK3R1, VTCN1, PGCKA1, SLURP1, NUP50, TMT1A, ESR1, GPX3, LACTB2, PTN, PROM1, GABRP, PDCD4, ADIRF, TBC1D16, MDK, DDX3Y, EIF1AY, XPNPEP1,
CP, MB, BLNK, SEMA3F, SELENBP1, UBR7, SEPHS1, ZBTB38, TWIST1, CFH, CLDN10, CPE, ITM2A, HEXIM1, DLG5, CAST, RTN3, CEACAM6, PGRMC2, MAF, CRABP2, ACACB, ANXA9, IQGAP2, SRPX,
TRAK2, NFIB, CPT1A, DEFB1, CYBA, SPARCL1, FRAT2, CYP4B1, SAMM50, SLC15A2, LEPR, GALNT12, PLS1, EPHX1, GAS1, PPL, ASRGL1
